Silenced gene: ABHD17A
Species: Homo sapiens
Database: CM4AI KOLF21J CRISPRi Gene Perturbation Atlas, Harmonizome

Up-regulated genes (230):
LTA, RILPL2, TACR2, FOLH1, TRAF2, COX8C, MED30, DERPC, LRRC74A, TAS2R43, DMBX1, C6orf163, FOXP3, LZTS2, GNAT2, NPY2R, TLR8, SLC35G5, PLA2G12B, FOXD1, AVPR1A, KCNA1, ITGAL, COL11A2, GPR85,
ATP5IF1, WFDC10A, FOLR2, VWC2L, ASCL5, TREX2, LITAFD, FAM186B, PAX7, DLAT, ASCL2, CIMIP6, NANOS3, SLC4A1, ADGRE3, ECM1, RASA4, FADS3, SLC26A11, MRPS24, TEKT2, FOXD4L5, HBQ1, HPRT1, CCDC166,
GARIN6, UBE2U, SIGLEC16, SMIM43, SRPK3, IGFBP5, PRR18, PGA5, F2RL3, AQP1, EGR1, AVPR2, TEX19, RGPD5, DIRAS2, LRRFIP1, MLANA, RIMBP2, RWDD1, NFILZ, CHRNA1, TDRD10, MICU2, RNF113B, THEM5,
TMEM273, ATOH1, KCNH4, TXLNB, MYBPC1, ACSM5, MIX23, MAPK11, ADAMDEC1, DKK1, CEACAM8, STAP1, TDO2, NCR3, IFT88, AJM1, XCR1, RSKR, GAS2L2, CGN, CSRNP3, DES, KLK12, DNAJB12, WDR64,
SLC5A7, PABPC5, GATA3, HNF4A, RGS21, POU3F2, LOX, LRRK2, OR2B6, VPS9D1, LRTM3, LILRA2, CLCA1, LRRC24, DYDC1, MRLN, SNX31, LINGO1, LHFPL7, SSTR5, RABAC1, SCN3A, CBX3, IL1B, NT5DC4,
PCDHGB4, RHCG, C1orf232, PGC, FAM221A, RUFY4, MDH1B, CRYGB, SMIM28, HRG, OXR1, GPR151, PRF1, ZNF683, SLC35B4, GOLGA6L4, CIMAP2, OPALIN, FOXG1, ARHGEF1, OTUD6A, DNAAF8, HSF4, CR1, FADS2,
OOSP4A, NTRK1, GPR26, CST7, ANKRD53, SPP2, HSPB6, TPH1, ICAM2, POU3F3, SH3TC2, UPK3B, IBSP, LUZP1, ADGRG7, TMEM139, PLCXD3, PAX9, PSG8, LILRA5, PDS5B, SMCO3, GDF10, C1QL4, SCNN1G,
FHL5, SLC28A2, POLR2J2, GARIN1A, RAET1E, STARD6, OR52N4, RNASE10, MVD, SDS, NISCH, SLC6A3, MEIG1, TLR6, DBH, C3orf22, CTRC, GLT1D1, PTPN20, CAPNS1, C2orf66, RABEP1, EIF4E1B, GTSF1, EDDM3B,
RSPH4A, AMMECR1L, TFF3, CFAP100, IFITM5, TARM1, CCDC198, KLHL22, LOC124906892, SLC25A41, FREY1, ZNF841, PTCRA, SLCO1C1, NPIPA9, CRTC1, GBP2, SLC51B, ABCF1, ERICH6B, CNBD2, IL17D, FFAR1, ZNF799, TEX46,
VPS37C, DRD2, OLFM4, CACNA1S, LETM2
